Organism: Homo sapiens
Source: Enrichr library LINCS L1000 Chem Pert
Set type: genes differentially expressed after treatment with a drug or compound
Resource: https://clue.io/

Up-regulated or higher (66):
AFF1, ANKMY1, ASRGL1, ATP6V0E1, BFSP2, CACNA1D, CCDC144A, CCND2, CDH3, CGREF1, DNAH9, EI24, FBXO9, FUBP1, GYS1, HDC, HSPH1, IGF1R, IGHM, MAIP1, MELK, NOTCH1, NPEPL1, NQO2, PLP1,
PLS1, PLSCR2, PLXDC1, PLXNA1, PLXNB1, PODXL, POLR3F, PRX, PRY, PTK2B, REEP4, REX1BD, RFPL2, RFX1, RIMS2, RNASEH2A, RPA1, RREB1, SERPINB13, SERPINB3, SIKE1, SLC22A1, SLC29A1, SLC30A10, SLC38A6,
SNCA, SOD2, SOX11, SPINK2, SPPL2B, SQLE, SRC, SRGN, SRPK3, ST3GAL6, STK10, STX1A, THAP11, TSPAN3, UTP25, XPNPEP2

Down-regulated or lower (13):
- GNAS (GNAS complex locus)
- CALU (calumenin)
- HLA-DMA (major histocompatibility complex, class II, DM alpha)
- CDK16 (cyclin dependent kinase 16)
- BPESC1 (blepharophimosis, epicanthus inversus and ptosis candidate 1)
- ASF1A (anti-silencing function 1A histone chaperone)
- PTPN6 (protein tyrosine phosphatase non-receptor type 6)
- PTPRK (protein tyrosine phosphatase receptor type K)
- CDKN2D (cyclin dependent kinase inhibitor 2D)
- CSF2RA (colony stimulating factor 2 receptor subunit alpha)
- AKT1 (AKT serine/threonine kinase 1)
- ADCK2 (aarF domain containing kinase 2)
- DDX28 (DEAD-box helicase 28)

Set: CPC019 A375 6H-BRD-A68061604-10.0
